Gene list: AZD1390_NCI-H2122
Species: Homo sapiens
Database: Harmonizome dataset Tahoe Therapeutics Tahoe 100M Perturbation Atlas
Description: AZD1390 perturbation in NCI-H2122 cell line (Tahoe Therapeutics)
Set type: drug perturbation
Association: gene-drug perturbation associations by differential expression of gene following drug perturbation
Measurement: gene expression by RNA-seq

Increased expression (100):
- ATP2C2 (ATPase secretory pathway Ca2+ transporting 2)
- KRT17 (keratin 17)
- SAMD4A (sterile alpha motif domain containing 4A)
- BACE2 (beta-secretase 2)
- GRB10 (growth factor receptor bound protein 10)
- LAMB3 (laminin subunit beta 3)
- SNX9 (sorting nexin 9)
- MAP4K4 (mitogen-activated protein kinase kinase kinase kinase 4)
- NDRG1 (N-myc downstream regulated 1)
- ERO1A (endoplasmic reticulum oxidoreductase 1 alpha)
- AKAP13 (A-kinase anchoring protein 13)
- ZNF292 (zinc finger protein 292)
- ATOSA (atos homolog A)
- F3 (coagulation factor III, tissue factor)
- LAMC2 (laminin subunit gamma 2)
- NR3C1 (nuclear receptor subfamily 3 group C member 1)
- RALA (RAS like proto-oncogene A)
- CXCL8 (C-X-C motif chemokine ligand 8)
- MXD1 (MAX dimerization protein 1)
- FNDC3B (fibronectin type III domain containing 3B)
- HOOK2 (hook microtubule tethering protein 2)
- EZR (ezrin)
- NAMPT (nicotinamide phosphoribosyltransferase)
- HM13 (histocompatibility minor 13)
- SLC7A2 (solute carrier family 7 member 2)
- MAP3K5 (mitogen-activated protein kinase kinase kinase 5)
- STEAP4 (STEAP4 metalloreductase)
- ATP11A (ATPase phospholipid transporting 11A)
- FBXO11 (F-box protein 11)
- ESYT2 (extended synaptotagmin 2)
- CUX1 (cut like homeobox 1)
- CRIM1 (cysteine rich transmembrane BMP regulator 1)
- SOD2 (superoxide dismutase 2)
- ERBIN (erbb2 interacting protein)
- TXNRD1 (thioredoxin reductase 1)
- IGF1R (insulin like growth factor 1 receptor)
- ACTG1 (actin gamma 1)
- EGR1 (early growth response 1)
- CSNK1E (casein kinase 1 epsilon)
- EGLN3 (egl-9 family hypoxia inducible factor 3)
- IFIH1 (interferon induced with helicase C domain 1)
- FBXW7 (F-box and WD repeat domain containing 7)
- NCOR2 (nuclear receptor corepressor 2)
- LYN (LYN proto-oncogene, Src family tyrosine kinase)
- LPP (LIM domain containing preferred translocation partner in lipoma)
- CYP3A5 (cytochrome P450 family 3 subfamily A member 5)
- SQSTM1 (sequestosome 1)
- KCNMA1 (potassium calcium-activated channel subfamily M alpha 1)
- POLR2A (RNA polymerase II subunit A)
- CEMIP (cell migration inducing hyaluronidase 1)
- PPP1R15A (protein phosphatase 1 regulatory subunit 15A)
- PHF3 (PHD finger protein 3)
- MYO10 (myosin X)
- ARAP2 (ArfGAP with RhoGAP domain, ankyrin repeat and PH domain 2)
- SLC12A6 (solute carrier family 12 member 6)
- TBL1XR1 (TBL1X/Y related 1)
- ITGB1 (integrin subunit beta 1)
- TIMP2 (TIMP metallopeptidase inhibitor 2)
- OPTN (optineurin)
- LOC112694756 (uncharaterized LOC112694756)
- AKAP12 (A-kinase anchoring protein 12)
- TNIP1 (TNFAIP3 interacting protein 1)
- LCN2 (lipocalin 2)
- MCTP1 (multiple C2 and transmembrane domain containing 1)
- RNF145 (ring finger protein 145)
- MCTP2 (multiple C2 and transmembrane domain containing 2)
- ADAMTS6 (ADAM metallopeptidase with thrombospondin type 1 motif 6)
- ATP2A2 (ATPase sarcoplasmic/endoplasmic reticulum Ca2+ transporting 2)
- ITSN2 (intersectin 2)
- ARHGAP26 (Rho GTPase activating protein 26)
- MICAL2 (microtubule associated monooxygenase, calponin and LIM domain containing 2)
- HNRNPC (heterogeneous nuclear ribonucleoprotein C)
- MGAT5 (alpha-1,6-mannosylglycoprotein 6-beta-N-acetylglucosaminyltransferase)
- KYNU (kynureninase)
- PTEN (phosphatase and tensin homolog)
- STC1 (stanniocalcin 1)
- STAT1 (signal transducer and activator of transcription 1)
- UGCG (UDP-glucose ceramide glucosyltransferase)
- SLC38A1 (solute carrier family 38 member 1)
- TIMP3 (TIMP metallopeptidase inhibitor 3)
- APLP2 (amyloid beta precursor like protein 2)
- ZMYND8 (zinc finger MYND-type containing 8)
- LRBA (LPS responsive beige-like anchor protein)
- ABTB2 (ankyrin repeat and BTB domain containing 2)
- ZFC3H1 (zinc finger C3H1-type containing)
- NCKAP1 (NCK associated protein 1)
- HSP90AB1 (heat shock protein 90 alpha family class B member 1)
- FTH1 (ferritin heavy chain 1)
- RICTOR (RPTOR independent companion of MTOR complex 2)
- MX2 (MX dynamin like GTPase 2)
- BRWD1 (bromodomain and WD repeat domain containing 1)
- CEACAM5 (CEA cell adhesion molecule 5)
- COL6A3 (collagen type VI alpha 3 chain)
- UBE2D3 (ubiquitin conjugating enzyme E2 D3)
- ST14 (ST14 transmembrane serine protease matriptase)
- LRRC58 (leucine rich repeat containing 58)
- UBE2E2 (ubiquitin conjugating enzyme E2 E2)
- PDE8A (phosphodiesterase 8A)
- SP100 (SP100 nuclear body protein)
- PUM2 (pumilio RNA binding family member 2)

Decreased expression (100):
- GAPDH (glyceraldehyde-3-phosphate dehydrogenase)
- TMSB10 (thymosin beta 10)
- PDE4D (phosphodiesterase 4D)
- ZC3HAV1 (zinc finger CCCH-type containing, antiviral 1)
- MYOF (myoferlin)
- EFNA5 (ephrin A5)
- RPL23 (ribosomal protein L23)
- RPLP0 (ribosomal protein lateral stalk subunit P0)
- RPS12 (ribosomal protein S12)
- SMYD3 (SET and MYND domain containing 3)
- RPL37A (ribosomal protein L37a)
- P4HB (prolyl 4-hydroxylase subunit beta)
- RPS8 (ribosomal protein S8)
- VIM (vimentin)
- PDE10A (phosphodiesterase 10A)
- RPS3 (ribosomal protein S3)
- AHNAK (AHNAK nucleoprotein)
- MT2A (metallothionein 2A)
- ANKHD1 (ankyrin repeat and KH domain containing 1)
- AKAP9 (A-kinase anchoring protein 9)
- RPL31 (ribosomal protein L31)
- ITCH (itchy E3 ubiquitin protein ligase)
- NBEA (neurobeachin)
- DENND1A (DENN domain containing 1A)
- RPS24 (ribosomal protein S24)
- PTMA (prothymosin alpha)
- WARS1 (tryptophanyl-tRNA synthetase 1)
- ENO1 (enolase 1)
- CCNI (cyclin I)
- AUTS2 (activator of transcription and developmental regulator AUTS2)
- CNOT2 (CCR4-NOT transcription complex subunit 2)
- KANSL1 (KAT8 regulatory NSL complex subunit 1)
- NPEPPS (aminopeptidase puromycin sensitive)
- TNRC6B (trinucleotide repeat containing adaptor 6B)
- NEBL (nebulette)
- ZFAND3 (zinc finger AN1-type containing 3)
- SRP54 (signal recognition particle 54)
- CD55 (CD55 molecule (Cromer blood group))
- FLNB (filamin B)
- RPL35A (ribosomal protein L35a)
- SND1 (staphylococcal nuclease and tudor domain containing 1)
- RPL7 (ribosomal protein L7)
- RSAD2 (radical S-adenosyl methionine domain containing 2)
- RPL11 (ribosomal protein L11)
- SMURF2 (SMAD specific E3 ubiquitin protein ligase 2)
- S100A10 (S100 calcium binding protein A10)
- MTDH (metadherin)
- NBEAL1 (neurobeachin like 1)
- SRPK2 (SRSF protein kinase 2)
- MTSS1 (MTSS I-BAR domain containing 1)
- SMURF1 (SMAD specific E3 ubiquitin protein ligase 1)
- ACAP2 (ArfGAP with coiled-coil, ankyrin repeat and PH domains 2)
- PHC3 (polyhomeotic homolog 3)
- RACK1 (receptor for activated C kinase 1)
- PRSS23 (serine protease 23)
- PATJ (PATJ crumbs cell polarity complex component)
- CHCHD2 (coiled-coil-helix-coiled-coil-helix domain containing 2)
- B4GALT5 (beta-1,4-galactosyltransferase 5)
- SAR1A (secretion associated Ras related GTPase 1A)
- RPL28 (ribosomal protein L28)
- ANKRD17 (ankyrin repeat domain 17)
- RAB10 (RAB10, member RAS oncogene family)
- PCGF5 (polycomb group ring finger 5)
- BPTF (bromodomain PHD finger transcription factor)
- MARCHF6 (membrane associated ring-CH-type finger 6)
- PRRC2C (proline rich coiled-coil 2C)
- PGK1 (phosphoglycerate kinase 1)
- OSBPL2 (oxysterol binding protein like 2)
- CLASP1 (cytoplasmic linker associated protein 1)
- PTGES2 (prostaglandin E synthase 2)
- FMNL2 (formin like 2)
- RBM39 (RNA binding motif protein 39)
- FMN1 (formin 1)
- KIAA0319L (KIAA0319 like)
- TANK (TRAF family member associated NFKB activator)
- TMEM87A (transmembrane protein 87A)
- RAB6A (RAB6A, member RAS oncogene family)
- RPL34 (ribosomal protein L34)
- RPL36A (ribosomal protein L36a)
- PHF21A (PHD finger protein 21A)
- HERC4 (HECT and RLD domain containing E3 ubiquitin protein ligase 4)
- DST (dystonin)
- CCDC186 (coiled-coil domain containing 186)
- WDR45B (WD repeat domain 45B)
- ANXA1 (annexin A1)
- UBE2H (ubiquitin conjugating enzyme E2 H)
- CELF1 (CUGBP Elav-like family member 1)
- RORA (RAR related orphan receptor A)
- ITPR2 (inositol 1,4,5-trisphosphate receptor type 2)
- SEC24D (SEC24 homolog D, COPII component)
- RPL15 (ribosomal protein L15)
- SOS1 (SOS Ras/Rac guanine nucleotide exchange factor 1)
- UBC (ubiquitin C)
- PACS1 (phosphofurin acidic cluster sorting protein 1)
- KDM2A (lysine demethylase 2A)
- TAF15 (TATA-box binding protein associated factor 15)
- LAMB1 (laminin subunit beta 1)
- YAP1 (Yes1 associated transcriptional regulator)
- TOP2B (DNA topoisomerase II beta)
- MAPK6 (mitogen-activated protein kinase 6)
